Organism: Homo sapiens
Source: Enrichr library LINCS L1000 Chem Pert
Set type: genes differentially expressed after treatment with a drug or compound
Resource: https://clue.io/

Up-regulated or higher (133):
- FGFR2 (fibroblast growth factor receptor 2)
- CDK2 (cyclin dependent kinase 2)
- KIAA0753 (KIAA0753)
- ALDH1L1 (aldehyde dehydrogenase 1 family member L1)
- TMEM50A (transmembrane protein 50A)
- COL1A1 (collagen type I alpha 1 chain)
- AURKA (aurora kinase A)
- CNPPD1 (cyclin Pas1/PHO80 domain containing 1)
- CRK (CRK proto-oncogene, adaptor protein)
- AP2B1 (adaptor related protein complex 2 subunit beta 1)
- SYNGR3 (synaptogyrin 3)
- BCLAF1 (BCL2 associated transcription factor 1)
- MSH6 (mutS homolog 6)
- MAGOHB (mago homolog B, exon junction complex subunit)
- SGF29 (SAGA complex associated factor 29)
- KNOP1 (lysine rich nucleolar protein 1)
- ZSCAN5A (zinc finger and SCAN domain containing 5A)
- EP400 (E1A binding protein p400)
- NR2F6 (nuclear receptor subfamily 2 group F member 6)
- ADH5 (alcohol dehydrogenase 5 (class III), chi polypeptide)
- ARHGEF3 (Rho guanine nucleotide exchange factor 3)
- CLPX (caseinolytic mitochondrial matrix peptidase chaperone subunit X)
- ASGR1 (asialoglycoprotein receptor 1)
- NAXD (NAD(P)HX dehydratase)
- GGT1 (gamma-glutamyltransferase 1)
- CBFA2T2 (CBFA2/RUNX1 partner transcriptional co-repressor 2)
- CDC14A (cell division cycle 14A)
- EPN2 (epsin 2)
- PTK2B (protein tyrosine kinase 2 beta)
- GMNN (geminin DNA replication inhibitor)
- ARHGAP28 (Rho GTPase activating protein 28)
- FMO3 (flavin containing dimethylaniline monoxygenase 3)
- EHD1 (EH domain containing 1)
- FHL5 (four and a half LIM domains 5)
- QPCTL (glutaminyl-peptide cyclotransferase like)
- PNLIPRP2 (pancreatic lipase related protein 2 (gene/pseudogene))
- GYPA (glycophorin A (MNS blood group))
- GTPBP8 (GTP binding protein 8)
- ZSWIM1 (zinc finger SWIM-type containing 1)
- CRISP3 (cysteine rich secretory protein 3)
- NR5A2 (nuclear receptor subfamily 5 group A member 2)
- EIF4EBP1 (eukaryotic translation initiation factor 4E binding protein 1)
- ARIH1 (ariadne RBR E3 ubiquitin protein ligase 1)
- ANXA11 (annexin A11)
- DGCR6L (DiGeorge syndrome critical region gene 6 like)
- C5 (complement C5)
- ART3 (ADP-ribosyltransferase 3 (inactive))
- CCND1 (cyclin D1)
- KCNJ12 (potassium inwardly rectifying channel subfamily J member 12)
- DPT (dermatopontin)
- DNPH1 (2'-deoxynucleoside 5'-phosphate N-hydrolase 1)
- ST3GAL6 (ST3 beta-galactoside alpha-2,3-sialyltransferase 6)
- BICD2 (BICD cargo adaptor 2)
- PTPRF (protein tyrosine phosphatase receptor type F)
- ITGB3 (integrin subunit beta 3)
- GGTLC1 (gamma-glutamyltransferase light chain 1)
- H3C8 (H3 clustered histone 8)
- DYNC2LI1 (dynein cytoplasmic 2 light intermediate chain 1)
- APOE (apolipoprotein E)
- LOXL1 (lysyl oxidase like 1)
- CD84 (CD84 molecule)
- APOOL (apolipoprotein O like)
- CACNA1D (calcium voltage-gated channel subunit alpha1 D)
- TRIM13 (tripartite motif containing 13)
- PYY (peptide YY)
- PMPCA (peptidase, mitochondrial processing subunit alpha)
- ARMC6 (armadillo repeat containing 6)
- ZNF814 (zinc finger protein 814)
- HEMK1 (HemK methyltransferase 1, mitochondrial release factors N(5)-glutamine)
- FIS1 (fission, mitochondrial 1)
- NXT1 (nuclear transport factor 2 like export factor 1)
- GALNT3 (polypeptide N-acetylgalactosaminyltransferase 3)
- NOP14-AS1 (NOP14 antisense RNA 1)
- DGCR8 (DGCR8 microprocessor complex subunit)
- COMMD4 (COMM domain containing 4)
- HRAS (HRas proto-oncogene, GTPase)
- CPSF7 (cleavage and polyadenylation specific factor 7)
- HEXB (hexosaminidase subunit beta)
- CHI3L1 (chitinase 3 like 1)
- BATF (basic leucine zipper ATF-like transcription factor)
- CLDND1 (claudin domain containing 1)
- DYRK2 (dual specificity tyrosine phosphorylation regulated kinase 2)
- H3C11 (H3 clustered histone 11)
- KCNQ1 (potassium voltage-gated channel subfamily Q member 1)
- BABAM2 (BRISC and BRCA1 A complex member 2)
- CACYBP (calcyclin binding protein)
- ASF1B (anti-silencing function 1B histone chaperone)
- CCL25 (C-C motif chemokine ligand 25)
- ZNF813 (zinc finger protein 813)
- NOTCH1 (notch receptor 1)
- AKR1C1 (aldo-keto reductase family 1 member C1)
- ACOT7 (acyl-CoA thioesterase 7)
- VPS35L (VPS35 endosomal protein sorting factor like)
- GART (phosphoribosylglycinamide formyltransferase, phosphoribosylglycinamide synthetase, phosphoribosylaminoimidazole synthetase)
- RNF34 (ring finger protein 34)
- ALMS1 (ALMS1 centrosome and basal body associated protein)
- KCNF1 (potassium voltage-gated channel modifier subfamily F member 1)
- AVIL (advillin)
- TUBB6 (tubulin beta 6 class V)
- DNAJC9 (DnaJ heat shock protein family (Hsp40) member C9)
- CAD (carbamoyl-phosphate synthetase 2, aspartate transcarbamylase, and dihydroorotase)
- AGA (aspartylglucosaminidase)
- CA12 (carbonic anhydrase 12)
- HSPH1 (heat shock protein family H (Hsp110) member 1)
- ZNF816 (zinc finger protein 816)
- CCNI (cyclin I)
- CDK13 (cyclin dependent kinase 13)
- MVB12B (multivesicular body subunit 12B)
- ZWILCH (zwilch kinetochore protein)
- GP9 (glycoprotein IX platelet)
- AIRIM (AFG2 interacting ribosome maturation factor)
- EPRS1 (glutamyl-prolyl-tRNA synthetase 1)
- RPL39L (ribosomal protein L39 like)
- GOLGA3 (golgin A3)
- CBLL1 (Cbl proto-oncogene like 1)
- GRIN1 (glutamate ionotropic receptor NMDA type subunit 1)
- SPP1 (secreted phosphoprotein 1)
- PMM2 (phosphomannomutase 2)
- FXYD5 (FXYD domain containing ion transport regulator 5)
- CDC20 (cell division cycle 20)
- DNASE1L2 (deoxyribonuclease 1 like 2)
- CDHR1 (cadherin related family member 1)
- ACOX1 (acyl-CoA oxidase 1)
- ZNF287 (zinc finger protein 287)
- DSG2 (desmoglein 2)
- HLF (HLF transcription factor, PAR bZIP family member)
- INVS (inversin)
- GAS7 (growth arrest specific 7)
- SLC39A4 (solute carrier family 39 member 4)
- ASB6 (ankyrin repeat and SOCS box containing 6)
- ATXN2L (ataxin 2 like)
- TRAPPC3 (trafficking protein particle complex subunit 3)
- TIMP3 (TIMP metallopeptidase inhibitor 3)

Down-regulated or lower (41):
- ABCC6 (ATP binding cassette subfamily C member 6)
- ABCF2 (ATP binding cassette subfamily F member 2)
- AKT1 (AKT serine/threonine kinase 1)
- ATP8B2 (ATPase phospholipid transporting 8B2)
- AURKA (aurora kinase A)
- BAD (BCL2 associated agonist of cell death)
- BCLAF1 (BCL2 associated transcription factor 1)
- CCDC25 (coiled-coil domain containing 25)
- CCND2 (cyclin D2)
- CDK10 (cyclin dependent kinase 10)
- CDKN2D (cyclin dependent kinase inhibitor 2D)
- CLSTN1 (calsyntenin 1)
- DENND2D (DENN domain containing 2D)
- FAM234B (family with sequence similarity 234 member B)
- FGA (fibrinogen alpha chain)
- GAPDH (glyceraldehyde-3-phosphate dehydrogenase)
- GMFB (glia maturation factor beta)
- HNRNPA3 (heterogeneous nuclear ribonucleoprotein A3)
- HTR2C (5-hydroxytryptamine receptor 2C)
- IGHM (immunoglobulin heavy constant mu)
- KIFBP (kinesin family binding protein)
- KLF3-AS1 (KLF3 antisense RNA 1)
- KRT12 (keratin 12)
- MCTP1 (multiple C2 and transmembrane domain containing 1)
- NPY (neuropeptide Y)
- NRP1 (neuropilin 1)
- NUP133 (nucleoporin 133)
- PDE4DIP (phosphodiesterase 4D interacting protein)
- PKLR (pyruvate kinase L/R)
- POP4 (POP4 ribonuclease P/MRP subunit)
- PRAF2 (PRA1 domain family member 2)
- PTGDR (prostaglandin D2 receptor)
- RETREG2 (reticulophagy regulator family member 2)
- SCYL3 (SCY1 like pseudokinase 3)
- SHTN1 (shootin 1)
- SOX11 (SRY-box transcription factor 11)
- SPDL1 (spindle apparatus coiled-coil protein 1)
- TCF20 (transcription factor 20)
- TIMM17B (translocase of inner mitochondrial membrane 17B)
- TLK1 (tousled like kinase 1)
- TM4SF1 (transmembrane 4 L six family member 1)

Set: CPC013 SKB 24H-BRD-K19181733-10.0
